Set: Transient Leading Sick Sinus GSE100244 1
Species: Mus musculus
Database: Enrichr library RNAseq Automatic GEO Signatures Mouse
Study: GSE100244
Set type: genes differentially expressed between conditions of a GEO RNA-seq study

Up-regulated or higher (249):
Cyb5r1, Rubcn, Serpina3i, Tap2, Cenpo, Pygl, Mcm3, Plxnb2, Pkia, C1qtnf5, Rpl35rt, Srd5a1, Clec12a, Ttll11, Chac1, Rabgap1, Prrx2, Rnd1, Psmb7, Cracdl, Vav1, Nt5c3, Esam, Drc8, Calhm6,
Pla2g3, Pmm1, Ptpro, Il18bp, Clca3a2, Ccdc157, Pdcl, Pgm5, Cd72, Mcpt4, Spn, Heyl, Batf2, Abr, Lsm11, Pik3ap1, Tmx4, Epb41l2, Ankrd6, Ccdc8, Arpc5l, Sipa1l1, Ube2h, Ramp1, Galnt18,
Arvcf, Rapsn, Rgs7, Spats2l, Slit3, Eda2r, Itgax, Grk3, Fat3, Ifih1, Mthfd2, Ces2g, Cimap1b, Lrrfip2, Cxcl10, Ccrl2, Asns, Etfbkmt, Dennd1a, Apobec1, Tmem252, Plpp6, Serinc3, Hey1, Notch1,
Castor1, Cpt1b, Cck, Thsd4, Sh3bgr, Card11, Tab3, Ptpn6, Lgalsl, Alms1-ps1, Ehd3, Slco1c1, Abtb3, Isg15, Ryk, Rap1gap2, Slc25a45, Tifab, Ptprc, Mpp2, Cx3cr1, Coro1a, Prdx6, Aldh1b1, Lrrc4b,
Ezr, Slc8a2, Pde1b, Map1b, Itga7, Arpp21, AW011738, Psd4, Pnrc2, Spdl1, Mtus1, Ppargc1b, Blk, Acot12, Ccdc180, Igfbpl1, Ifit1, Tacc3, Frem3, Ppp1r3d, Tifa, Zbtb26, BC023829, Nr6a1, Spon1,
Cd44, Rigi, Ppp6c, Phgdh, Ppp1r14c, Grhl3, Plxnb1, Tanc1, Ctsh, Epdr1, Evi2a, Nt5e, Col27a1, Maged2, Gucy1b1, Gipr, Agpat5, Ptrhd1, Fgf18, Slc19a2, Adar, Adora1, Slc7a7, Havcr2, Lbh,
Neto2, Ctdspl, Tnks, Atp8b2, Lrp1b, Pitpnm3, Scai, Lama2, Ltf, Aldh3a2, Vsnl1, Adcy6, Serpina3h, Perp, Siae, Golga1, Pkig, Jag1, Gria1, Cd52, Eola1, Irag1, Lca5, Cd48, Btla,
Kcnq1, Adra1a, Mest, Xcr1, Sars1, Irak1bp1, Rc3h2, H1f3, Cyria, Lrrc8e, Rcsd1, Ccr2, Nckap1l, Kctd1, Psmb10, Ifit3b, Nrarp, Shank2, Cyb5r3, Slfn1, Mx2, Gabbr2, Cdk9, Nrgn, Prkg1,
Nectin2, Lgmn, Stom, Ccnb1, Smyd2, Atf5, Il2rb, Pck2, Nup62cl, Stra6l, Myom3, Adgre1, Pakap, Pcdhac2, Agrn, Mx1, Clasp1, Itm2c, Aox1, Hydin, Fam217b, Gsta1, Iqgap3, Mpeg1, Fam110c,
Ifit2, Gm12123, Irf7, Mybph, Bcam, Igsf3, Prob1, Trak2, Gdf15, Trib3, Fbxo40, Hes1, Dzip1l, Tmem245, Bcl2, Hivep3, Ctnnbl1, Serpinb6b, Aqp4, Lypd6, Cspg4, Nat8l, Tspo, Plcg2

Down-regulated or lower (250):
2610028H24Rik Acad12 Acot7 Acss1 Acy1 Adamts19 Adap1 Adcy1 Adgrb2 Adi1 Agtpbp1 Aif1l Akt2 Aldh16a1 Aldh3b3 Aldh4a1 Ankrd13a Ankrd13b Apbb1 Apc2 Arfgap1 Arhgef15 Arl4a Arl4d Arl5a
Asb11 Asb14 Atcay Axin2 BC004004 BC021891 BC022687 BC048546 Bcr Bdh1 C1qtnf4 Cacna1g Carm1 Cdv3 Cep170b Ces1d Cited4 Ckm Clcn6 Clic6 Clu Cntfr Cope Copz2 Coxfa4
Cpne5 Cpox Creb3l2 Crip3 Cytl1 Dapk2 Dbh Ddhd2 Dennd4b Dexi Dkk3 Dmxl2 Dnai1 Doc2g Egln1 Egln3 Enho Eno3 Epb41l1 Fastk Fgfr3 Fkbp11 Fkbp4 Fndc5 Fntb
Frmd5 Fzd2 Gbe1 Gcat Gchfr Ggcx Ggnbp1 Gls2 Gm10097 Gm11868 Gm9761 Gmppa Gng2 Gpc1 Gpr157 Gpr180 Gpx3 Grm1 Gstm7 Hamp Hamp2 Hhatl Hint1 Hsd3b7 Icam4
Idua Igdcc4 Inha Ints2 Itgb6 Jag2 Jam2 Kbtbd12 Kcnip2 Kif7 Klhl34 Klhl40 Kpna2 Lad1 Lama3 Ldb3 Ldhd Lgi3 Lingo3 Lpgat1 Lrfn4 Lypd2 Maged1 Map1lc3a Mapk6
Mapt Maz Me3 Metrnl Mfn2 Mgmt Micall1 Mif4gd Mlana Mlip Mllt1 Mlxipl Mn1 Mpnd Mrm1 Mt3 Mybpc2 Mybphl Myl4 Myl7 Myot Nacad Nherf4 Nle1 Nppa
Nptx1 Npy1r Nr4a1 Nrn1l Nt5c2 Nt5dc2 Ntsr2 Nudt14 Nudt4 Nudt8 Obsl1 Orai3 Oxct1 Pbxip1 Pcsk4 Pde9a Pdk1 Pdlim4 Pgam2 Phospho1 Pip5k1b Pkdcc Plbd2 Plin4 Plod1
Plpp5 Podn Ppargc1a Ppp1r13l Prkab1 Prkag3 Prkcz Prrc1 Ptprm Pxmp2 Pzp2 Reep5 Rev1 Rhobtb1 Rilp Rmnd1 Rnf187 Rpp25 Rxfp1 Sbk2 Scn5a Scx Sec14l1 Sec31a Sec31b
Sfrp5 Shisa2 Shld1 Sik1 Slc17a9 Slc25a37 Slc25a4 Slc2a10 Slc35a4 Slc36a2 Slc4a3 Slc68a1 Sln Smarcd3 Snx3 Sord Spata33 Srf Sstr3 Stc1 Stox2 Sypl2 Tango2 Tbc1d1 Tbc1d16
Tbx2 Tbx3 Tbx5 Tead3 Tex261 Tmem108 Tmem116 Tmem117 Tmem256 Tnni3 Tom1l2 Tpm2 Trim63 Trim72 Tsc1 Ttll3 Tuba4a Ubap2l Ucp2 Vegfa Whrn Xylt1 Yif1b Zfp358 Zfp366
